Organism: Homo sapiens
Source: Enrichr library LINCS L1000 Chem Pert
Set type: genes differentially expressed after treatment with a drug or compound
Resource: https://clue.io/

Up-regulated or higher (105):
ITPR1, RFPL2, IQSEC3, DNMT1, ACD, ILK, NPAS2, DDB1, PTMA, ZNF407, HUNK, ALDH3B1, GABRR2, PRR5, NUDT21, SYNRG, TNFRSF9, ASMTL, ARHGAP19, PLXDC1, TMPRSS3, HAVCR1, NR4A2, TBC1D1, PPIA,
LAMC3, MRM2, ZBTB24, ATP2A3, NPM1, OGT, PPFIBP2, NFATC3, SQLE, C6orf15, CYP2E1, HDGFL3, TIMP3, MARS1, KBTBD11, GCLC, SPN, TMEM97, SPPL2B, LAMP2, ANAPC5, LONP2, CEP76, PLSCR2, ZNF10,
MAPRE3, FZD9, KRT31, NQO2, CHD4, PHC1, LGR4, DTX2, SFRP1, CCL17, IGFALS, PRPF18, TGFB2, IRF1, COMMD8, PLXNA1, SLC22A1, TAFAZZIN, PDE4DIP, TAF6, ANK1, JAG2, KAT8, IREB2, LDLRAP1,
DSN1, ANK2, SNHG20, BTN3A2, DTNA, IGF2R, SLC29A1, MTCL1, MPP3, ITPK1, BRD3OS, HGD, PRR16, CCDC15, IFNA14, PCLAF, ATP2C1, PLXNB2, HUS1, TCP10L, GPATCH8, SSTR3, RELB, TOX4, ARPP19,
WASHC3, KCNS1, ARHGAP28, PSG3, CD3E

Down-regulated or lower (76):
- CPS1-IT1 (CPS1 intronic transcript 1)
- DUS2 (dihydrouridine synthase 2)
- ADK (adenosine kinase)
- METRN (meteorin, glial cell differentiation regulator)
- PCM1 (pericentriolar material 1)
- FAM131B (family with sequence similarity 131 member B)
- BUB1B (BUB1 mitotic checkpoint serine/threonine kinase B)
- HADHB (hydroxyacyl-CoA dehydrogenase trifunctional multienzyme complex subunit beta)
- CREBBP (CREB binding lysine acetyltransferase)
- TOR1A (torsin family 1 member A)
- MBNL1 (muscleblind like splicing regulator 1)
- CACNB1 (calcium voltage-gated channel auxiliary subunit beta 1)
- CREB3L1 (cAMP responsive element binding protein 3 like 1)
- IFNA2 (interferon alpha 2)
- PAX8 (paired box 8)
- ATF4 (activating transcription factor 4)
- DEPDC1 (DEP domain containing 1)
- PLEKHJ1 (pleckstrin homology domain containing J1)
- ATP6V1D (ATPase H+ transporting V1 subunit D)
- CYP2D6 (cytochrome P450 family 2 subfamily D member 6 (gene/pseudogene))
- CFLAR (CASP8 and FADD like apoptosis regulator)
- CCND3 (cyclin D3)
- BLOC1S1 (biogenesis of lysosomal organelles complex 1 subunit 1)
- ACO2 (aconitase 2)
- API5 (apoptosis inhibitor 5)
- HLA-DRB6 (major histocompatibility complex, class II, DR beta 6 (pseudogene))
- CYP20A1 (cytochrome P450 family 20 subfamily A member 1)
- ATG9A (autophagy related 9A)
- GYG2 (glycogenin 2)
- CCN2 (cellular communication network factor 2)
- CLPP (caseinolytic mitochondrial matrix peptidase proteolytic subunit)
- APIP (APAF1 interacting protein)
- TBC1D31 (TBC1 domain family member 31)
- CTTN (cortactin)
- AP1M2 (adaptor related protein complex 1 subunit mu 2)
- BTC (betacellulin)
- YJU2 (YJU2 splicing factor homolog)
- BLNK (B cell linker)
- ATXN7L1 (ataxin 7 like 1)
- AKAP1 (A-kinase anchoring protein 1)
- AKR1C1 (aldo-keto reductase family 1 member C1)
- CD6 (CD6 molecule)
- NOS3 (nitric oxide synthase 3)
- GNG11 (G protein subunit gamma 11)
- SCRN1 (secernin 1)
- LRRC15 (leucine rich repeat containing 15)
- EPCAM (epithelial cell adhesion molecule)
- CD86 (CD86 molecule)
- DNAL4 (dynein axonemal light chain 4)
- CYB5B (cytochrome b5 type B)
- AP3S2 (adaptor related protein complex 3 subunit sigma 2)
- ANXA2 (annexin A2)
- BCAT1 (branched chain amino acid transaminase 1)
- ALDH6A1 (aldehyde dehydrogenase 6 family member A1)
- DNAAF2 (dynein axonemal assembly factor 2)
- DHRS2 (dehydrogenase/reductase 2)
- CASKIN2 (CASK interacting protein 2)
- DHX34 (DExH-box helicase 34)
- EHD1 (EH domain containing 1)
- CIB2 (calcium and integrin binding family member 2)
- CASP2 (caspase 2)
- SKP1 (S-phase kinase associated protein 1)
- BUB1 (BUB1 mitotic checkpoint serine/threonine kinase)
- P4HTM (prolyl 4-hydroxylase, transmembrane)
- ESS2 (ess-2 spliceosome associated protein)
- RALGDS (ral guanine nucleotide dissociation stimulator)
- BABAM2 (BRISC and BRCA1 A complex member 2)
- ARPP19 (cAMP regulated phosphoprotein 19)
- PPP1R17 (protein phosphatase 1 regulatory subunit 17)
- CDK10 (cyclin dependent kinase 10)
- NR1I2 (nuclear receptor subfamily 1 group I member 2)
- PPAT (phosphoribosyl pyrophosphate amidotransferase)
- NTRK2 (neurotrophic receptor tyrosine kinase 2)
- RPN1 (ribophorin I)
- WDR26 (WD repeat domain 26)
- AMBN (ameloblastin)

Gene list: CPC005 HT29 6H-quinacrine dihydrochloride dihydrate-10.0
